# CPC007 PC3 24H-BRD-K13665914-10.0

Organism: Homo sapiens
Source: Enrichr library LINCS L1000 Chem Pert
Set type: genes differentially expressed after treatment with a drug or compound
Resource: https://clue.io/

Up-regulated or higher (35):
- ABI2 (abl interactor 2)
- ADH5 (alcohol dehydrogenase 5 (class III), chi polypeptide)
- AKT1 (AKT serine/threonine kinase 1)
- APEH (acylaminoacyl-peptide hydrolase)
- APOA1 (apolipoprotein A1)
- ATP2B1 (ATPase plasma membrane Ca2+ transporting 1)
- BIRC3 (baculoviral IAP repeat containing 3)
- CDKN2D (cyclin dependent kinase inhibitor 2D)
- CFAP68 (cilia and flagella associated protein 68)
- CMAS (cytidine monophosphate N-acetylneuraminic acid synthetase)
- CYB5R2 (cytochrome b5 reductase 2)
- CYP2W1 (cytochrome P450 family 2 subfamily W member 1)
- DNMT3L (DNA methyltransferase 3 like)
- GHR (growth hormone receptor)
- GNG5 (G protein subunit gamma 5)
- HUNK (hormonally up-regulated Neu-associated kinase)
- IGFBP1 (insulin like growth factor binding protein 1)
- IGFBP2 (insulin like growth factor binding protein 2)
- IMPG1 (interphotoreceptor matrix proteoglycan 1)
- INTS9 (integrator complex subunit 9)
- KAZN (kazrin, periplakin interacting protein)
- L1CAM (L1 cell adhesion molecule)
- NPEPL1 (aminopeptidase like 1)
- NUDT2 (nudix hydrolase 2)
- NUSAP1 (nucleolar and spindle associated protein 1)
- PDIA6 (protein disulfide isomerase family A member 6)
- PKLR (pyruvate kinase L/R)
- PSG1 (pregnancy specific beta-1-glycoprotein 1)
- PWP1 (PWP1 homolog, endonuclein)
- RFX1 (regulatory factor X1)
- RREB1 (ras responsive element binding protein 1)
- SHTN1 (shootin 1)
- TAF4 (TATA-box binding protein associated factor 4)
- TBC1D1 (TBC1 domain family member 1)
- XK (X-linked Kx blood group antigen, Kell and VPS13A binding protein)

Down-regulated or lower (22):
CDK7, MRPS2, AKR1C1, GFRA2, FBN1, AMDHD2, TCEA2, EPRS1, ALDH4A1, FGFR2, C3, TRIB1, CD86, FOXA2, COG7, ABCA8, PRKACA, FBP2, ZNF862, GFI1B, AP3S2, MAPKAPK2
